Organism: Mus musculus
Source: Enrichr library Gene Perturbations from GEO
Set type: genes differentially expressed after knockdown, knockout, mutation or overexpression of the named gene
Resource: http://www.ncbi.nlm.nih.gov/geo/

Up-regulated or higher (329):
Atp5pf, Rpl18, Erh, Nsg2, Scnm1, Eif4a1, Ddah2, Nnat, Nlk, Kmt2a, Mki67, Snhg11, Snrpd2, Cox5b, Hsp90ab1, Uqcr11, Rplp0, Gabarap, Calb2, Gm16374, Mrpl24, Trir, Atp5f1e, Nrl, Klc3,
Raly, Plekho1, Eif2s3y, Rps3, Map1lc3a, Atp6ap1, Dctn2, Gm10335, Abca4, Ndufb10, Apoe, Crabp1, Myl6, Tfap2b, Atp5pd, Mapkapk5, Rtl8c, Psmb5, Psmb3, Agpat3, Dusp16, Eef1d, Supt4b, Ddb1, Snrpg,
Wdr87, Neurod1, Hax1, Cstb, 4833420G17Rik, Hspe1, Acot7, Hsp90aa1, Krt12, Nr2e3, Gpi1, Tubb2a-ps2, Sncg, Notch1, Cdkn1b, Calm1, Otx2, Emg1, Gfap, Tma7, Bms1, Epha8, Mif, Fth1, Rpl27,
Krt18, Dctn1, Ech1, Fus, Rpl14-ps1, Hmgb2, Gm5805, Eif3f, Tle5, Fam162a, Rab11b, Actb, Rplp2, Snrpn, Ttr, Scg5, Prom1, Snrpd1, Rps3a1, Arl6ip4, Atp5me, Npc2, Fbxw7, Uqcrh, Zfp219,
Tagln3, Maged1, Aldoa, Rpl36a, Dnajc7, Atp6v0d1, Vps28, Rab3a, Rtn1, Cwc15, Dlg3, Col2a1, Rpl22, Mbd6, Ctsd, Pcbp4, Prmt1, Gm2710, Luc7l3, Tmbim6, Ckb, Tnnc2, Malat1, Eif1b, Selenom,
Ndufb7, Pcbp3, Rpsa, Rpl9, Coa3, Chgb, Ap2m1, Pfkl, Myt1, Agrn, Fabp3, Ssu72, Dynlrb1, Pgm2, Ddit4, Rps9, Tecr, Erdr1x, Gadd45g, Tubb2a, Etfb, Mrpl23, Zfp428, Brd4, Ndufa13,
Sec61g, Gm12508, Rere, Fis1, Plac9, H2ac18, Slc6a9, Vim, Eno1, Slc16a3, Psma7, Ddx39b, H2ac23, Supt5, Timm13, Rpl8, Atp5mc1, Ndrg2, Pmel, Crx, Ftl2-ps, Znhit1, Supt6, Basp1, Cox7a2l,
Tmsb10, Nlgn2, Unc119, Mfap2, Mea1, H2bc27, Pde6h, Crym, Ldha, Tnni2, Kdm1a, Naca, Swi5, Sars1, Ptma, Clta, Ftl1, Rplp1, H3f3b, Ypel3, Gng3, Eif3h, Rpl14, Rbp3, Psmd2,
Rpl11, Dusp26, Paf1, Pfkp, Sez6l, Trp53inp2, Ptms, Cltb, Dync1h1, Cst3, Pop4, Rpl19, Chchd2l2, Gm12191, Naxe, Zcchc7, Romo1, Cdhr1, Selenoh, Rack1, Ccdc136, Smim48, Psmb6, Sag, Tbca,
Elp2, Rpgrip1, Myh8, Gm5643, Stmn3, Tubb3, Guk1, Ppil2, Aup1, Cox6a1, Uchl1, Rpl6, Sox4, Grcc10, Rps10, Gnb3, Kmt2c, Rpl37a, Clic1, Tmsb4x, Eif3d, Lrp4, Vcp, Snap25, Rlbp1,
Mrpl18, Nedd4, Bzw2, Stmn1, Pdc, Igfbp2, Tbcb, Mtres1, Cct3, Rps14, Psmd8, Fau, Bsg, Sem1, Dbi, Bnip3, Selenow, Rbp1, Snrpd3, Nudt3, Ptgds, Rabac1, Ppib, Atp6v0e2, Rcor2,
Arpc3, Kmt2e, Rpl7a, 1810009A15Rik, Grina, Ttyh2, Rps27rt, Bax, Gapdh, Clstn1, Map1b, Slc15a2, Nop53, Gm5526, Ap2s1, Eif3k, Calr, Use1, Ubb-ps, Mylpf, Chmp2a, Znrd2, Nedd8, D430019H16Rik, Gm12481,
Jpt1, Meis2, BC094435, Ap3d1, Rps18-ps6, Fabp7, Tpi1, Pdpn, Ndufs5, Syp, Rom1, Hnrnpul2, Nefl, Ubxn1, Stxbp1, Mdh2, Tceal9, Hes6, Pam16, Saraf, Pdxp, Ptov1, Ttc3, Pkm, Stmn2,
Prdm1, Sod1, Tdg, Rpl28

Down-regulated or lower (271):
Mfap4, Hbb-b1, 1200015M12Rik, Igfbp7, Nid1, Col3a1, Hmgn3, E430024C06RIK, Col5a1, Capn3, Gm11847, Ndufv1, 3930401B19Rik, Scara3, Actc1, Myl2, Dnase2b, Atp5po, Gm4354, Uba52, Cd24a, LOC100503055, Mip, Mrfap1, Cltc,
Rps24, Gss, Asns, Slc7a5, Crybb3, Mdk, Fh1, Rpl13, Fhl1, Ly6a, Rhoa, Stfa3, Sdc1, Agtr2, Polr2i, Rps15, Nubp2, Cbr2, Rpl10, Eif3c, Alox12e, Vdac2, Gm2897, Tmem87a, Akap12,
Tmem40, Rpl10a, Dstn, Cxcr4, Cnn2, Rpl17-ps9, Ifitm3, Mrps15, Cryaa, Gm3373, Cndp2, Mmp2, Tpm4, Col6a1, Rps26, Gpr15lg, Hint1, Col1a1, Ubl7, Polr2l, Hspb1, Acsf2, Slc3a2, Rasl11b, Pros1,
Cd248, Gm4076, Cdca7l, Ndufv2, Crygs, Eif4e2, Rps8, GM19586, Pls3, Ndufs7, Adrm1, Sacm1l, Rnf113a1, Ogn, Tbcd, Gstp1, Aldh1a1, Xist, Gm7536, S100a11, Nap1l4, Uqcrc2, Col1a2, Rps11, Dsp,
1700091H14Rik, Slc2a1, Cdkn1c, Rpl27a, Gm3150, Ndufa1, Rps6-ps4, Cryga, Sfrp1, Elob, F630007L15Rik, Pawr, Gsta4, Krt5, Nherf1, Tcp1, Bgn, Krtdap, Srm, Pacsin2, Rpl21, Hba-a2, Glo1, Dlk1, Mfap5,
Rilpl1, C79246, Incenp, Gpx1, Sh3bgrl3, Ltbp1, Tnmd, Rpl37rt, Dek, 2700079J08Rik, Itih5, Cryab, Gm6788, Eno1b, Lox, Cox8b, Cma1, Rps12, Crygd, Pbk, Prim1, Crygb, Hat1, Tom1, Tnnc1,
Eif3g, Pgam2, Sparc, Rpl39, Uxt, Phgdh, Mthfd1, Hcfc1r1, Htra3, Ccnd1, Gdi2, Eppk1, Ndufc1, Morf4l1-ps1, Esrp1, Micos10, Krt15, Rnf111, Crygn, Akr1a1, Spon1, Emc10, Crybb1, Ltbp3, Pmf1,
Hsd17b10, Ndufa3, Emp3, LOC624295, Col6a2, Adh1, Gltp, Rpl15, Pold1, Prickle1, Dnmt1, Slirp, Gatad2a, Col15a1, Cryba4, Psmd6, Gm16409, Gm10268, Col5a2, Lxn, Ppa1, Zranb2, Rexo2, Ndufb8, Mgp,
Perp, Tubb6, Cdkal1, Rpl34, Bfsp1, Tent5c, Bag1, GM3601, Wfdc18, Ajuba, Brip1os, Pkp1, Flad1, Mboat1, Cpa3, Fgf15, Ifitm2, Dkk3, Cryba1, Crybb2, Rpl17-ps10, Rpa1, Tdrd7, Caprin2, Ndn,
Fmod, Adh5, Col4a1, Chchd2, Clu, Ppia, Rfc4, Scamp3, Copz2, Cfl1, Ywhae, Pttg1ip, Sptan1, Asf1b, Ctps1, Ndufs3, Ell2, AI506816, Psat1, S100a4, Capn2, LOC100504949, Anxa1, Crygf, Krt8,
Rpl31-ps12, Nckap1, Rps29, Gask1b, Ctnna1, Rexo4, Col4a2, Gm8225, Ero1a, Pcolce, Ndufa12, Rpl38, Cryba2, Thy1, Cd81, Emp1, Cdca5, GM19831, Crabp2, Cap1, Fen1

Set: Smarca5 KO mouse GSE41608 sample 2382
Study: GSE41608
